CPC012 ASC 24H-BRD-K11758216-10.0
Homo sapiens, Enrichr library LINCS L1000 Chem Pert

Set type: genes differentially expressed after treatment with a drug or compound
Resource: https://clue.io/

Up-regulated or higher (33):
ACHE ADK AKAP13 ALDH4A1 ATN1 ATP6V1A CNDP2 CRYGB CTTN DSN1 DTNA GYS1 HAVCR1 HGD IGHA1 IL16 INO80B ITGA4 ITGB4 KLHL26 NPFF OSBPL7 PPP1CB PPP1CC PPP6R1
PRPF18 PSMD10 REEP5 ST6GALNAC2 SYTL2 TXNRD1 USP7 ZNF407

Down-regulated or lower (38):
ALDH6A1 AP1M2 AP3D1 APC APC2 APOC4 ARHGAP15 ASGR2 ASH1L ATP6V0E1 BICD2 BMAL1 BRAP BRCA2 CAD CCHCR1 CENPM CENPS CHD3 CPNE6 DGCR6L DOCK6 DSP ELK4 GHR
ITGA2 KCND3 LAMB4 LYN MAPK9 NFIB NFX1 PCK2 PIGF RASA1 RRN3 SLC35F6 TMEM267
